Gene list: IQ 1_KATO III
Species: Homo sapiens
Database: Harmonizome dataset Tahoe Therapeutics Tahoe 100M Perturbation Atlas
Description: IQ 1 perturbation in KATO III cell line (Tahoe Therapeutics)
Set type: drug perturbation
Association: gene-drug perturbation associations by differential expression of gene following drug perturbation
Measurement: gene expression by RNA-seq

Increased expression (100):
FTH1 B2M SPTBN1 LMO7 CALR GAPDH TMC5 TMSB10 HSP90AA1 CEACAM5 KRT18 EMP1 TMSB4X EZR ANXA2 FTL MYH9 SEPTIN9 LOC102724023 LCN2 PPP1R15A KRT8 PTMA ACTG1 DSPP
RPL7A GDA RNF213 VEGFA SRRM2 POTEF PLEC RPS19 EEF2 MBNL2 RPL19 CEACAM6 FAT1 HLA-B RPL23 NFE2L1 IFI27 MYOF SMAD3 CLDN4 HSPA8 RPS17 RPN1 ACTN4 P4HB
AREG HLA-A RPS3 GOLM1 SFTPA2 APLP2 MPRIP TMEM45B BCL2L1 PCDH1 FOSB QSOX1 YWHAZ UGCG S100P IFI6 CLDN7 TIPARP ITGA6 LMNA ANXA11 PKM GPRC5A EIF4A2 RBM47
DOCK5 EEF1G EIF4H ASPH ANXA1 PGK1 EIF1 PTPRK S100A10 NCOR2 CTSB TPM3 AKAP13 TNS4 TUBB4B ATP11A DNAJA1 CALM1 CEMIP PPDPF CST3 MYH14 POLR2A EIF3D ITGB4

Decreased expression (100):
HSPA5, NPSR1, GMDS, MAML2, HSD17B12, CANX, IARS1, HSP90B1, FGFR2, EHBP1, SCD, ATF7IP2, GOLGA4, PDIA3, FNDC3B, AGR2, TRPS1, NF1, TMEM123, RBM39, KDM3A, ZNF292, SEC31A, SLC6A14, AGAP1,
TFRC, BIRC6, RTN3, VMP1, VCL, ARHGAP32, TCF12, EXOC4, KPNB1, ARFGEF2, RPS24, DLG1, ACACA, TAS2R14, SLCO1B3, CAMKMT, INSIG1, ACSL3, WARS1, CDK13, ARL6IP1, ANKHD1, ASNS, CTNNB1, TAF1D,
CADPS2, SAMD12, RAD51B, PDIA6, AHR, LRPPRC, ADIPOR2, RAB1A, SEL1L, EIF4G3, COG5, POF1B, TES, TNFRSF10B, ZCCHC7, CDK6, ATXN1, MTHFD1L, H1-0, TANC1, SYNE2, PICALM, GARS1, STARD4, SLC20A2,
CD46, TPT1, NR6A1, PATJ, MON2, SLC25A36, TNKS, LLGL2, ACSL4, WDR45B, ERRFI1, DENND1A, NCOA7, NFIA, HSPD1, PLCB4, ERO1A, PHLDA1, AP3B1, BTBD9, LCORL, XAF1, TAX1BP1, TAOK1, FAF1
